CPC013 VCAP 6H-BRD-K66254772-10.0
Homo sapiens, Enrichr library LINCS L1000 Chem Pert

Set type: genes differentially expressed after treatment with a drug or compound
Resource: https://clue.io/

Up-regulated or higher (36):
ADH5, APEX1, BAG4, BSPRY, CEP97, CLEC16A, CRTC3, CRY2, DICER1, DOCK6, DTL, ERLIN1, FOXC2, FRZB, GNG11, GRID2, HSP90B1, HSPH1, INVS, LYRM1, MELK, MNAT1, PLXDC1, PLXNA1, PTK2B,
RASA1, RBM15B, RIMS2, RITA1, RNF34, SIKE1, SLC30A10, SPPL2B, SQLE, TMEM258, ZNF586

Down-regulated or lower (27):
CDKN2D, PLCB3, KCNJ13, MAPKAPK2, KCNJ14, STC1, CRX, DTNA, HNRNPH2, COPB2, NUP210, PDE4DIP, AKT1, DCAF6, ABHD2, HLA-DRA, AURKA, KARS1, BAZ2A, ARID4B, EIF3G, PLPP3, ATP2C1, SMNDC1, PAFAH1B1,
APMAP, FBXO11
